# AA-64-WG29_0.01uM

Organism: Homo sapiens
Source: Harmonizome dataset NIBR DRUG-seq U2OS MoA Box Gene Expression Profiles
Set type: drug perturbation
Association: gene-drug perturbation associations by differential expression of gene following drug perturbation
Measurement: gene expression by RNA-seq

Dose=0.01uM, Cgs-27023, Matrix metalloproteinase inhibitor;MMP-9 (Gelatinase B) Inhibitors;Angiogenesis Inhibitors;MMP-8 (Neutrophil Collagenase) Inhibitors;MMP-2 (Gelatinase A) Inhibitors targeting MMP2, MMP8, MMP9, MMP14, MMP16, MMP11, MMP15, MMP17, MMP19, MMP23A, MMP20, MMP27, MMP28, MMP21 (Novartis, 446504)

Increased expression (1):
RPLP2

Link: https://pubchem.ncbi.nlm.nih.gov/compound/446504
